Organism: Homo sapiens
Source: Enrichr library LINCS L1000 Chem Pert
Set type: genes differentially expressed after treatment with a drug or compound
Resource: https://clue.io/

Up-regulated or higher (61):
DICER1 BNC2 MELK ANKRD12 LOX CCHCR1 CACNB2 POLD4 NBR1 NALF2 XK CEP97 CLN5 SYNGR3 ADRA1A PTK2B LHX1 BAZ2A FRMPD1 HSP90B1 EIF3M AASS PHKA1 C5 ESR1
HSPH1 CAPZA2 NCR3 ALDOB MACF1 GNG5 PTMA SMC1A RPAP1 CDH3 CD81 MTMR7 IL16 DDX31 FPGS AMZ2 HUS1 DTL NR4A2 MAP2K2 KHDRBS3 KNG1 MIS18A MEIS3P1 EP300
CLN3 NREP HBB MARS1 CCL25 ITGA2B DMAC2 BSPRY HNRNPH2 FAM234B EML3

Down-regulated or lower (33):
ABCA5 ABCA6 ACSL1 ADCK2 AK2 AKR1C1 ARHGAP35 ASMT ATP6V0A2 CAPN9 CCDC33 CCDC40 CHKA CMPK1 CNTNAP1 CPNE3 CYP2A7 FAM120A GABRA4 ID2 ITCH KCNJ12 KRT31 MFNG PARP2
PPP2R5D PRPF18 TBP TLE6 ZNF821 ZNF83 ZNF862 ZNF91

Set: CPC012 HCC515 6H-BRD-K30993697-10.0
